CPC006 PC3 6H-BRD-K52075040-44.4
Homo sapiens, Enrichr library LINCS L1000 Chem Pert

Set type: genes differentially expressed after treatment with a drug or compound
Resource: https://clue.io/

Up-regulated or higher (75):
- AASS (aminoadipate-semialdehyde synthase)
- ABR (ABR activator of RhoGEF and GTPase)
- ACTL8 (actin like 8)
- ADH5 (alcohol dehydrogenase 5 (class III), chi polypeptide)
- AHNAK (AHNAK nucleoprotein)
- AKAP13 (A-kinase anchoring protein 13)
- AKAP8L (A-kinase anchoring protein 8 like)
- AKAP9 (A-kinase anchoring protein 9)
- ALDH18A1 (aldehyde dehydrogenase 18 family member A1)
- ALDOB (aldolase, fructose-bisphosphate B)
- ANK1 (ankyrin 1)
- ANXA11 (annexin A11)
- AP2S1 (adaptor related protein complex 2 subunit sigma 1)
- ATAD2 (ATPase family AAA domain containing 2)
- ATP6V1E1 (ATPase H+ transporting V1 subunit E1)
- AURKA (aurora kinase A)
- AVEN (apoptosis and caspase activation inhibitor)
- BCL11A (BCL11 transcription factor A)
- BSPRY (B-box and SPRY domain containing)
- BTD (biotinidase)
- C5 (complement C5)
- CAPZA2 (capping actin protein of muscle Z-line subunit alpha 2)
- CASKIN2 (CASK interacting protein 2)
- CASP1 (caspase 1)
- CCHCR1 (coiled-coil alpha-helical rod protein 1)
- CDC40 (cell division cycle 40)
- CDK16 (cyclin dependent kinase 16)
- CENPN (centromere protein N)
- CLEC16A (C-type lectin domain containing 16A)
- CLOCK (clock circadian regulator)
- CORIN (corin, serine peptidase)
- CROCC (ciliary rootlet coiled-coil, rootletin)
- CT62 (cancer/testis associated 62)
- CUL9 (cullin 9)
- DCAF11 (DDB1 and CUL4 associated factor 11)
- DICER1 (dicer 1, ribonuclease III)
- DNTTIP2 (deoxynucleotidyltransferase terminal interacting protein 2)
- DOCK6 (dedicator of cytokinesis 6)
- EP300 (EP300 lysine acetyltransferase)
- EPB41L2 (erythrocyte membrane protein band 4.1 like 2)
- ERLIN1 (ER lipid raft associated 1)
- GDI2 (GDP dissociation inhibitor 2)
- GYG2 (glycogenin 2)
- HEBP1 (heme binding protein 1)
- HLF (HLF transcription factor, PAR bZIP family member)
- HLTF (helicase like transcription factor)
- HSP90B1 (heat shock protein 90 beta family member 1)
- HSPH1 (heat shock protein family H (Hsp110) member 1)
- IFNA2 (interferon alpha 2)
- IGHM (immunoglobulin heavy constant mu)
- INVS (inversin)
- KLHL21 (kelch like family member 21)
- LOXL1 (lysyl oxidase like 1)
- LYRM1 (LYR motif containing 1)
- MAGEB2 (MAGE family member B2)
- MELK (maternal embryonic leucine zipper kinase)
- NREP (neuronal regeneration related protein)
- PGRMC1 (progesterone receptor membrane component 1)
- PHGDH (phosphoglycerate dehydrogenase)
- POLD4 (DNA polymerase delta 4, accessory subunit)
- PPP1CC (protein phosphatase 1 catalytic subunit gamma)
- PRX (periaxin)
- PTK2B (protein tyrosine kinase 2 beta)
- PTPN21 (protein tyrosine phosphatase non-receptor type 21)
- REX1BD (required for excision 1-B domain containing)
- RNF34 (ring finger protein 34)
- SYNGR3 (synaptogyrin 3)
- TANK (TRAF family member associated NFKB activator)
- TGM2 (transglutaminase 2)
- UBE2C (ubiquitin conjugating enzyme E2 C)
- VIPAS39 (VPS33B interacting protein, apical-basolateral polarity regulator, spe-39 homolog)
- WASHC3 (WASH complex subunit 3)
- XK (X-linked Kx blood group antigen, Kell and VPS13A binding protein)
- ZNF586 (zinc finger protein 586)
- ZWINT (ZW10 interacting kinetochore protein)

Down-regulated or lower (46):
ALDOA, ANAPC5, ARID5B, ATF1, ATP6V1F, ATXN10, BAHCC1, BCS1L, BHLHE40, BPIFA1, BZW1, CACNB1, CALM1, CD63, CDK16, CENPS, CHIC2, CLDN7, CLEC1B, CNTNAP1, CPNE3, DDX3X, DLEC1, DNMBP, EIF1AX,
EN2, ERVMER34-1, EYA2, FERMT2, HNRNPH3, HOOK1, HTR5A, KDELR2, LDAH, MAPKAPK2, MTCL1, NOS3, NUS1P3, OGDH, OTUB1, PLCB3, PPIL2, RECK, SPAG7, STAT5B, TMCO1
